CPC014 A549 24H-ei-346-10.0
Homo sapiens, Enrichr library LINCS L1000 Chem Pert

Set type: genes differentially expressed after treatment with a drug or compound
Resource: https://clue.io/

Up-regulated or higher (103):
- PKP3 (plakophilin 3)
- NQO2 (N-ribosyldihydronicotinamide:quinone dehydrogenase 2)
- CD4 (CD4 molecule)
- ATXN2L (ataxin 2 like)
- NR0B1 (nuclear receptor subfamily 0 group B member 1)
- MAPKBP1 (mitogen-activated protein kinase binding protein 1)
- F7 (coagulation factor VII)
- TBXA2R (thromboxane A2 receptor)
- NPRL3 (NPR3 like, GATOR1 complex subunit)
- CCDC59 (coiled-coil domain containing 59)
- IGHA1 (immunoglobulin heavy constant alpha 1)
- TAF4 (TATA-box binding protein associated factor 4)
- PTPRO (protein tyrosine phosphatase receptor type O)
- ACTB (actin beta)
- CD44 (CD44 molecule (IN blood group))
- CARD8 (caspase recruitment domain family member 8)
- ALDH7A1 (aldehyde dehydrogenase 7 family member A1)
- CAT (catalase)
- RAB3GAP2 (RAB3 GTPase activating non-catalytic protein subunit 2)
- ZNF83 (zinc finger protein 83)
- FRY (FRY microtubule binding protein)
- TLCD3A (TLC domain containing 3A)
- AAK1 (AP2 associated kinase 1)
- MPC2 (mitochondrial pyruvate carrier 2)
- TAF1A (TATA-box binding protein associated factor, RNA polymerase I subunit A)
- TRIM13 (tripartite motif containing 13)
- TBC1D9B (TBC1 domain family member 9B)
- PTPN21 (protein tyrosine phosphatase non-receptor type 21)
- HOMER2 (homer scaffold protein 2)
- CTRL (chymotrypsin like)
- CENPF (centromere protein F)
- HCFC2 (host cell factor C2)
- CD58 (CD58 molecule)
- FSCN1 (fascin actin-bundling protein 1)
- OGFOD1 (2-oxoglutarate and iron dependent oxygenase domain containing 1)
- ADO (2-aminoethanethiol dioxygenase)
- HK1 (hexokinase 1)
- PPM1H (protein phosphatase, Mg2+/Mn2+ dependent 1H)
- DNAAF2 (dynein axonemal assembly factor 2)
- POLR1C (RNA polymerase I and III subunit C)
- PDS5A (PDS5 cohesin associated factor A)
- BTN2A2 (butyrophilin subfamily 2 member A2)
- HNF4G (hepatocyte nuclear factor 4 gamma)
- MPIG6B (megakaryocyte and platelet inhibitory receptor G6b)
- ADAMTS8 (ADAM metallopeptidase with thrombospondin type 1 motif 8)
- RAD50 (RAD50 double strand break repair protein)
- CCNA2 (cyclin A2)
- ST8SIA3 (ST8 alpha-N-acetyl-neuraminide alpha-2,8-sialyltransferase 3)
- GP5 (glycoprotein V platelet)
- ARHGEF10 (Rho guanine nucleotide exchange factor 10)
- CKB (creatine kinase B)
- PPP6C (protein phosphatase 6 catalytic subunit)
- ANKRD10 (ankyrin repeat domain 10)
- DGCR8 (DGCR8 microprocessor complex subunit)
- PCM1 (pericentriolar material 1)
- PRCP (prolylcarboxypeptidase)
- DPEP1 (dipeptidase 1)
- ODR4 (odr-4 GPCR localization factor homolog)
- ARID1A (AT-rich interaction domain 1A)
- TCF12 (transcription factor 12)
- GOLGA2 (golgin A2)
- NR0B2 (nuclear receptor subfamily 0 group B member 2)
- SRCAP (Snf2 related CREBBP activator protein)
- GGT1 (gamma-glutamyltransferase 1)
- ECH1 (enoyl-CoA hydratase 1)
- NOP14-AS1 (NOP14 antisense RNA 1)
- CYP4A11 (cytochrome P450 family 4 subfamily A member 11)
- CACNA1G (calcium voltage-gated channel subunit alpha1 G)
- UTP14A (UTP14A small subunit processome component)
- PNP (purine nucleoside phosphorylase)
- HFE (homeostatic iron regulator)
- REG1CP (regenerating family member 1 gamma, pseudogene)
- FYN (FYN proto-oncogene, Src family tyrosine kinase)
- HTATSF1 (HIV-1 Tat specific factor 1)
- PRNP (prion protein (Kanno blood group))
- ASMTL (acetylserotonin O-methyltransferase like)
- CDK13 (cyclin dependent kinase 13)
- ZNF813 (zinc finger protein 813)
- HDAC6 (histone deacetylase 6)
- VAPB (VAMP associated protein B and C)
- CNPPD1 (cyclin Pas1/PHO80 domain containing 1)
- CHD8 (chromodomain helicase DNA binding protein 8)
- SEC13 (SEC13 homolog, nuclear pore and COPII component)
- IGKC (immunoglobulin kappa constant)
- TAOK2 (TAO kinase 2)
- FBXW10B (F-box and WD repeat domain containing 10B)
- TALDO1 (transaldolase 1)
- HNRNPL (heterogeneous nuclear ribonucleoprotein L)
- ANXA4 (annexin A4)
- CST8 (cystatin 8)
- CCL25 (C-C motif chemokine ligand 25)
- EI24 (EI24 autophagy associated transmembrane protein)
- LILRB3 (leukocyte immunoglobulin like receptor B3)
- REX1BD (required for excision 1-B domain containing)
- PIN1P1 (peptidylprolyl cis/trans isomerase, NIMA-interacting 1 pseudogene 1)
- BAP1 (BRCA1 associated deubiquitinase 1)
- WSB1 (WD repeat and SOCS box containing 1)
- CCND2 (cyclin D2)
- DDX28 (DEAD-box helicase 28)
- PLXDC1 (plexin domain containing 1)
- TANC2 (tetratricopeptide repeat, ankyrin repeat and coiled-coil containing 2)
- MAP3K4 (mitogen-activated protein kinase kinase kinase 4)
- FZD1 (frizzled class receptor 1)

Down-regulated or lower (137):
- FPR1 (formyl peptide receptor 1)
- CORIN (corin, serine peptidase)
- ABHD2 (abhydrolase domain containing 2, acylglycerol lipase)
- TOR1A (torsin family 1 member A)
- POP4 (POP4 ribonuclease P/MRP subunit)
- TARBP1 (tRNA guanosine 2 -O-methyltransferase TARBP1)
- GUK1 (guanylate kinase 1)
- TRIB1 (tribbles pseudokinase 1)
- RRP8 (ribosomal RNA processing 8)
- CD8B (CD8 subunit beta)
- IL12A (interleukin 12A)
- WDR83OS (WD repeat domain 83 opposite strand)
- H3-3B (H3.3 histone B)
- SNCA (synuclein alpha)
- USP14 (ubiquitin specific peptidase 14)
- DICER1 (dicer 1, ribonuclease III)
- CANT1 (calcium activated nucleotidase 1)
- CCL5 (C-C motif chemokine ligand 5)
- CD81 (CD81 molecule)
- CENPN (centromere protein N)
- EHD1 (EH domain containing 1)
- AGER (advanced glycosylation end-product specific receptor)
- TMA16 (translation machinery associated 16 homolog)
- NRAS (NRAS proto-oncogene, GTPase)
- CASKIN2 (CASK interacting protein 2)
- ANKRD12 (ankyrin repeat domain 12)
- CALM3 (calmodulin 3)
- ARMH3 (armadillo like helical domain containing 3)
- AKAP13 (A-kinase anchoring protein 13)
- CABIN1 (calcineurin binding protein 1)
- CBLB (Cbl proto-oncogene B)
- SINHCAF (SIN3-HDAC complex associated factor)
- FGFR1 (fibroblast growth factor receptor 1)
- BMP1 (bone morphogenetic protein 1)
- B3GNT3 (UDP-GlcNAc:betaGal beta-1,3-N-acetylglucosaminyltransferase 3)
- CRB1 (crumbs cell polarity complex component 1)
- DHRS7B (dehydrogenase/reductase 7B)
- BCLAF1 (BCL2 associated transcription factor 1)
- AGTR2 (angiotensin II receptor type 2)
- EIF4G1 (eukaryotic translation initiation factor 4 gamma 1)
- APBB2 (amyloid beta precursor protein binding family B member 2)
- TJP1 (tight junction protein 1)
- ERLIN1 (ER lipid raft associated 1)
- HLTF (helicase like transcription factor)
- CADM4 (cell adhesion molecule 4)
- ADAMTS9 (ADAM metallopeptidase with thrombospondin type 1 motif 9)
- BAIAP3 (BAI1 associated protein 3)
- SKIC2 (SKI2 subunit of superkiller complex)
- B3GALT1 (beta-1,3-galactosyltransferase 1)
- CRISP3 (cysteine rich secretory protein 3)
- CACNA1I (calcium voltage-gated channel subunit alpha1 I)
- DST (dystonin)
- CD86 (CD86 molecule)
- H2BC5 (H2B clustered histone 5)
- BLCAP (BLCAP apoptosis inducing factor)
- CENPC (centromere protein C)
- PMM2 (phosphomannomutase 2)
- TENT4A (terminal nucleotidyltransferase 4A)
- ADCK2 (aarF domain containing kinase 2)
- TNFRSF21 (TNF receptor superfamily member 21)
- CLEC4E (C-type lectin domain family 4 member E)
- ACSL5 (acyl-CoA synthetase long chain family member 5)
- RNMT (RNA guanine-7 methyltransferase)
- FRMD8 (FERM domain containing 8)
- BECN1 (beclin 1)
- ANK1 (ankyrin 1)
- AHNAK (AHNAK nucleoprotein)
- GPRASP3 (G protein-coupled receptor associated sorting protein family member 3)
- AKT1 (AKT serine/threonine kinase 1)
- CCDC88A (coiled-coil and HOOK domain protein 88A)
- DGKA (diacylglycerol kinase alpha)
- EP300 (EP300 lysine acetyltransferase)
- ACTN4 (actinin alpha 4)
- BRCA2 (BRCA2 DNA repair associated)
- HEBP1 (heme binding protein 1)
- MAP4K4 (mitogen-activated protein kinase kinase kinase kinase 4)
- CYP1A1 (cytochrome P450 family 1 subfamily A member 1)
- BRD3OS (BRD3 opposite strand)
- DMAC2L (distal membrane arm assembly component 2 like)
- RBM15B (RNA binding motif protein 15B)
- DCK (deoxycytidine kinase)
- ADRA1A (adrenoceptor alpha 1A)
- CDHR1 (cadherin related family member 1)
- ATF4 (activating transcription factor 4)
- GRID2 (glutamate ionotropic receptor delta type subunit 2)
- HFE (homeostatic iron regulator)
- ATP6V1D (ATPase H+ transporting V1 subunit D)
- GPR85 (G protein-coupled receptor 85)
- CD63 (CD63 molecule)
- ENG (endoglin)
- FN1 (fibronectin 1)
- ALDOB (aldolase, fructose-bisphosphate B)
- ADAMTS2 (ADAM metallopeptidase with thrombospondin type 1 motif 2)
- ABCF3 (ATP binding cassette subfamily F member 3)
- CALHM2 (calcium homeostasis modulator family member 2)
- LBR (lamin B receptor)
- ELP5 (elongator acetyltransferase complex subunit 5)
- CAPN3 (calpain 3)
- CPD (carboxypeptidase D)
- FAM216A (family with sequence similarity 216 member A)
- CEP135 (centrosomal protein 135)
- HLF (HLF transcription factor, PAR bZIP family member)
- CLN3 (CLN3 lysosomal/endosomal transmembrane protein, battenin)
- TMEM258 (transmembrane protein 258)
- BID (BH3 interacting domain death agonist)
- COIL (coilin)
- PIGB (phosphatidylinositol glycan anchor biosynthesis class B)
- IDUA (alpha-L-iduronidase)
- GLOD4 (glyoxalase domain containing 4)
- BTC (betacellulin)
- IL16 (interleukin 16)
- ELK4 (ETS transcription factor ELK4)
- BGN (biglycan)
- STAT5B (signal transducer and activator of transcription 5B)
- BNC2 (basonuclin zinc finger protein 2)
- GRK5 (G protein-coupled receptor kinase 5)
- BTBD7 (BTB domain containing 7)
- ASCL1 (achaete-scute family bHLH transcription factor 1)
- DSP (desmoplakin)
- THAP11 (THAP domain containing 11)
- FKBP1A (FKBP prolyl isomerase 1A)
- ESS2 (ess-2 spliceosome associated protein)
- EMX1 (empty spiracles homeobox 1)
- EML3 (EMAP like 3)
- ATP5PD (ATP synthase peripheral stalk subunit d)
- C19orf53 (chromosome 19 open reading frame 53)
- CDC42EP1 (CDC42 effector protein 1)
- EHMT1 (euchromatic histone lysine methyltransferase 1)
- FGA (fibrinogen alpha chain)
- CRYBB1 (crystallin beta B1)
- AMZ2 (archaelysin family metallopeptidase 2)
- EIF1AX (eukaryotic translation initiation factor 1A X-linked)
- RSU1 (Ras suppressor protein 1)
- RAB27A (RAB27A, member RAS oncogene family)
- CHD3 (chromodomain helicase DNA binding protein 3)
- GNG5 (G protein subunit gamma 5)
- ERGIC3 (ERGIC and golgi 3)
